LJP005 MCF10A 24H-CP466722-10
Homo sapiens, Enrichr library LINCS L1000 Chem Pert

Set type: genes differentially expressed after treatment with a drug or compound
Resource: https://clue.io/

Up-regulated or higher (86):
PRSS8 WIF1 RORA GUSBP11 IFI44 PCK2 ELF5 MX1 IGFBP2 GALC P4HTM ASNS SULT1A1 ASS1 MUC5AC ATF4 IRF9 EIF4EBP1 WARS1 XIST TXNRD1 IFRD1 TRAK2 YPEL5 SLC6A14
HERC6 NTRK2 PHGDH MDK HLA-DPA1 SLC7A7 DACH1 NIBAN1 CTH H2AC6 IGF2BP3 OAS2 FBP1 RTN1 CYTIP IFI27 CLIC5 CFD XAF1 IFI44L GUSBP3 PYCR1 ADGRG1 OAS1 NQO1
MAP1B SLC7A11 GARS1 GCLC VEGFA ELF3 IGL PPP1R13B AKR1C1 TSC22D3 GLRX MTHFD2 PSAT1 SELENBP1 GATA3 PEX11A SULF1 AK5 AKR1B10 NELL2 ISG20 PGLS ISG15 GPNMB GADD45A
PCLO MXRA5 SLC1A1 CBS BTG2 SH3YL1 ZNF91 CHAC1 XBP1 NMRK1 LPAR6

Down-regulated or lower (39):
- HSPA4L (heat shock protein family A (Hsp70) member 4 like)
- SPTBN1 (spectrin beta, non-erythrocytic 1)
- AGPAT5 (1-acylglycerol-3-phosphate O-acyltransferase 5)
- SCD (stearoyl-CoA desaturase)
- ANP32E (acidic nuclear phosphoprotein 32 family member E)
- STMN1 (stathmin 1)
- IL1B (interleukin 1 beta)
- HSPA1A (heat shock protein family A (Hsp70) member 1A)
- ALDH1A3 (aldehyde dehydrogenase 1 family member A3)
- GALNT2 (polypeptide N-acetylgalactosaminyltransferase 2)
- POLR1G (RNA polymerase I subunit G)
- CXCL8 (C-X-C motif chemokine ligand 8)
- TFRC (transferrin receptor)
- FDFT1 (farnesyl-diphosphate farnesyltransferase 1)
- LBR (lamin B receptor)
- EPB41L2 (erythrocyte membrane protein band 4.1 like 2)
- HOXA5 (homeobox A5)
- SCARB1 (scavenger receptor class B member 1)
- ADRB2 (adrenoceptor beta 2)
- ASCL1 (achaete-scute family bHLH transcription factor 1)
- SLC26A2 (solute carrier family 26 member 2)
- MSMO1 (methylsterol monooxygenase 1)
- S100A7 (S100 calcium binding protein A7)
- HPRT1 (hypoxanthine phosphoribosyltransferase 1)
- GNA11 (G protein subunit alpha 11)
- CNN3 (calponin 3)
- TFAM (transcription factor A, mitochondrial)
- BLMH (bleomycin hydrolase)
- CAV2 (caveolin 2)
- THBS1 (thrombospondin 1)
- RPS11 (ribosomal protein S11)
- SCGB1D2 (secretoglobin family 1D member 2)
- RAD23B (RAD23 nucleotide excision repair protein B)
- ID3 (inhibitor of DNA binding 3)
- MAP7 (microtubule associated protein 7)
- ID2 (inhibitor of DNA binding 2)
- SERPINE1 (serpin family E member 1)
- CDC25A (cell division cycle 25A)
- PLOD2 (procollagen-lysine,2-oxoglutarate 5-dioxygenase 2)
